Organism: Homo sapiens
Source: Enrichr library LINCS L1000 Chem Pert
Set type: genes differentially expressed after treatment with a drug or compound
Resource: https://clue.io/

Up-regulated or higher (130):
COQ8A, KIR2DS3, AMACR, BBIP1, PPP2R5D, H4C6, IGHM, CASKIN2, AKAP13, ENPP1, ADCY9, BCAT2, TMEM230, CTNNA1, PPIE, CLEC11A, CD3E, CD8B, DICER1, COPE, GAPDH, IGFBP1, PIGB, GULP1, CEP68,
ZNF132, ZNF83, GALE, BACE2, APLNR, ADCYAP1, CRY2, BHLHE40, DCAF6, ABCD1, KLHL20, WWC2, MRPL12, ATF1, SYTL2, CCL27, NAV2, ATG9A, AHNAK, CRCT1, EIF3D, NVL, CFH, CDC14B, GSTZ1,
TBC1D1, ALOX5AP, MATCAP2, KCNJ1, BRD3OS, DNAI2, BAHCC1, DNAJC12, MIF, DDB1, DCAF11, PUM2, MIA2, ADAR, GTF2E2, NSUN6, CLN3, ENSA, CAPG, COLGALT2, DIPK2B, HLTF, FAM131B, DKK3, ABR,
CAPN9, ARPC2, ZNF821, ACSL1, DNAH17, ANXA11, MARS1, CRTC3, GRIN1, CALM1, TAF4, ATP6V0A1, APMAP, DPP3, PRKAR1B, ACSBG1, GPD2, ING1, INF2, DCHS2, ATAD2, ANXA2P2, BABAM2, GP9, FZD9,
CEP97, CYP2E1, BNC2, AFF1, XBP1, CCHCR1, FDPS, CEP135, ALPG, ELAVL1, ABCA5, COPS8, HLA-DRA, CLU, HNRNPH2, ACAA2, ASB4, ABCA6, HUS1, IQGAP1, ADCK2, NOP14-AS1, BCL10, CKLF, ATP5PF,
GCLC, C2CD2L, NTRK2, SKP1, APOE

Down-regulated or lower (77):
EFCAB11, H3C12, FAM171A1, GZMA, CAMK2A, HAUS5, HINT1, ZSCAN16, LRP10, KCNK7, INTS15, TMEM97, NHLRC2, RPIA, KRT12, SMNDC1, PSMG1, TNFRSF4, FOLR1, NR3C1, KAT7, CDK6, ZSCAN12, KXD1, CEP290,
URI1, RFC2, HAND2, HSPA13, DPP6, NQO2, HSP90AB1, EPAS1, ZP2, ZNRF4, FOXA2, LRRC15, ZNHIT1, ZNHIT2, ZNF783, SNHG20, CYP3A43, CYP1A1, ABCC8, SPEN, ZRSR2, PLSCR2, CEP57, KHDRBS3, MRPL19,
GLE1, CCNF, FKBP4, GABBR2, LPGAT1, ZNHIT6, TLE1, PRY, ZPBP, ZNF79, PCM1, HNRNPL, ZNF839, HS3ST1, ASAH1, BHLHE41, ATG3, ZNF93, HTR3A, FBN1, ZYX, ZNF84, POLR1HASP, PTPRK, ZZEF1,
ABHD2, SESN1

Gene list: CPC006 U937 6H-BRD-K53903639-80.0
